Organism: Homo sapiens
Source: Harmonizome dataset LINCS L1000 CMAP Chemical Perturbation Consensus Signatures
Set type: small molecule perturbation
Association: gene-small molecule associations by differential expression of gene following small molecule perturbation
Measurement: gene expression by L1000 assay

Increased expression (2):
- KIT (KIT proto-oncogene, receptor tyrosine kinase)
- PRSS3 (serine protease 3)

Decreased expression (4):
- HMG20B (high mobility group 20B)
- CHN1 (chimerin 1)
- BMP6 (bone morphogenetic protein 6)
- IGSF3 (immunoglobulin superfamily member 3)

Gene set: trimethadione
